Gene list: CPC013 VCAP 24H-np-004007-10.0
Species: Homo sapiens
Database: Enrichr library LINCS L1000 Chem Pert
Set type: genes differentially expressed after treatment with a drug or compound
Resource: https://clue.io/

Up-regulated or higher (32):
- CMPK1 (cytidine/uridine monophosphate kinase 1)
- C9 (complement C9)
- AKAP13 (A-kinase anchoring protein 13)
- GPATCH8 (G-patch domain containing 8)
- CACYBP (calcyclin binding protein)
- CCHCR1 (coiled-coil alpha-helical rod protein 1)
- CENPN (centromere protein N)
- BCAT1 (branched chain amino acid transaminase 1)
- CD84 (CD84 molecule)
- AZI2 (5-azacytidine induced 2)
- CASP6 (caspase 6)
- ART3 (ADP-ribosyltransferase 3 (inactive))
- CD164 (CD164 molecule)
- CSNK1G1 (casein kinase 1 gamma 1)
- ATIC (5-aminoimidazole-4-carboxamide ribonucleotide formyltransferase/IMP cyclohydrolase)
- DLK2 (delta like non-canonical Notch ligand 2)
- CEP97 (centrosomal protein 97)
- DENND3 (DENN domain containing 3)
- EIF4E2 (eukaryotic translation initiation factor 4E family member 2)
- DUSP14 (dual specificity phosphatase 14)
- ATAT1 (alpha tubulin acetyltransferase 1)
- ALDH6A1 (aldehyde dehydrogenase 6 family member A1)
- DLGAP1 (DLG associated protein 1)
- GYS1 (glycogen synthase 1)
- ACSL5 (acyl-CoA synthetase long chain family member 5)
- EVA1B (eva-1 homolog B)
- CASKIN2 (CASK interacting protein 2)
- DNAH3 (dynein axonemal heavy chain 3)
- AKR1C1 (aldo-keto reductase family 1 member C1)
- SCP2 (sterol carrier protein 2)
- HNRNPH2 (heterogeneous nuclear ribonucleoprotein H2)
- AURKA (aurora kinase A)

Down-regulated or lower (58):
- ABCC6 (ATP binding cassette subfamily C member 6)
- ABCC8 (ATP binding cassette subfamily C member 8)
- ACLY (ATP citrate lyase)
- ADCK2 (aarF domain containing kinase 2)
- ARHGAP19 (Rho GTPase activating protein 19)
- ARHGEF18 (Rho/Rac guanine nucleotide exchange factor 18)
- BNIP3 (BCL2 interacting protein 3)
- CAPRIN1 (cell cycle associated protein 1)
- DCAF11 (DDB1 and CUL4 associated factor 11)
- DICER1 (dicer 1, ribonuclease III)
- DLEC1 (DLEC1 cilia and flagella associated protein)
- ELOVL6 (ELOVL fatty acid elongase 6)
- ELSPBP1 (epididymal sperm binding protein 1)
- EZH2 (enhancer of zeste 2 polycomb repressive complex 2 subunit)
- FRMPD4 (FERM and PDZ domain containing 4)
- GABPB1 (GA binding protein transcription factor subunit beta 1)
- GFAP (glial fibrillary acidic protein)
- HSPG2 (heparan sulfate proteoglycan 2)
- IER3IP1 (immediate early response 3 interacting protein 1)
- IFNGR1 (interferon gamma receptor 1)
- IGHM (immunoglobulin heavy constant mu)
- IL12A (interleukin 12A)
- IL22RA1 (interleukin 22 receptor subunit alpha 1)
- IL27RA (interleukin 27 receptor subunit alpha)
- IMPDH1 (inosine monophosphate dehydrogenase 1)
- INPP4A (inositol polyphosphate-4-phosphatase type I A)
- LAMB4 (laminin subunit beta 4)
- LGR4 (leucine rich repeat containing G protein-coupled receptor 4)
- LPCAT4 (lysophosphatidylcholine acyltransferase 4)
- MAB21L1 (mab-21 like 1)
- MCTP1 (multiple C2 and transmembrane domain containing 1)
- MCUR1 (mitochondrial calcium uniporter regulator 1)
- MTHFD2 (methylenetetrahydrofolate dehydrogenase (NADP+ dependent) 2, methenyltetrahydrofolate cyclohydrolase)
- NAV2 (neuron navigator 2)
- NPAS2 (neuronal PAS domain protein 2)
- NPM1 (nucleophosmin 1)
- NPM3 (nucleophosmin/nucleoplasmin 3)
- NPY (neuropeptide Y)
- NR4A3 (nuclear receptor subfamily 4 group A member 3)
- NRP1 (neuropilin 1)
- NRSN2 (neurensin 2)
- NSUN6 (NOP2/Sun RNA methyltransferase 6)
- PGAM1 (phosphoglycerate mutase 1)
- PPP4C (protein phosphatase 4 catalytic subunit)
- PRAMEF11 (PRAME family member 11)
- PRDM5 (PR/SET domain 5)
- PTPRC (protein tyrosine phosphatase receptor type C)
- TAF4 (TATA-box binding protein associated factor 4)
- TAX1BP1 (Tax1 binding protein 1)
- TBPL1 (TATA-box binding protein like 1)
- TEAD3 (TEA domain transcription factor 3)
- TLE6 (TLE family member 6, subcortical maternal complex member)
- TM9SF2 (transmembrane 9 superfamily member 2)
- WFDC8 (WAP four-disulfide core domain 8)
- ZNF783 (zinc finger protein 783)
- ZNF79 (zinc finger protein 79)
- ZNHIT2 (zinc finger HIT-type containing 2)
- ZNHIT6 (zinc finger HIT-type containing 6)
